CPC006 SNUC4 6H-emetine dihydrochloride hydrate (74)-0.63
Homo sapiens, Enrichr library LINCS L1000 Chem Pert

Set type: genes differentially expressed after treatment with a drug or compound
Resource: https://clue.io/

Up-regulated or higher (72):
ADAMTS7 AGL AKIRIN2-AS1 AKR1A1 ALDH7A1 ALOX5AP AMACR AMIGO2 ANK2 APEH AQP1 ASIC2 ATG9A ATP2B1 BHLHE40 BTBD3 C1orf35 C1QA CACNB2 CALU CAMTA1 CAV1 CAV2 CCDC33 CCDC40
CCDC59 CCDC6 CCDC81 CCL18 CD164 CDC14B CENPS CHRNA3 COPS7A COPS8 CREB3L1 CRTAP DCP1A DCPS DKK3 DUSP3 ENPP1 EPHA3 EPS8L1 F7 GGCX GINS2 GRM5 HEMK1 HLA-DRA
HOXB8 IL6ST INTS3 JADE2 KAT7 KHDRBS3 KLK13 LLPH NUDT21 PLEKHH3 POLE2 PPIL2 PWP1 RAB3GAP2 SLC17A7 SQOR STUM TMEM230 URI1 USP6NL VAPB WASHC3

Down-regulated or lower (78):
ABCC6, ABCC8, ABCF2, ACTL7A, ACTL8, ACYP2, ADD3, AIMP2, ALB, ALDOA, ANK1, APOC4, ATAD2, ATF7IP, ATP6V0E1, AVEN, BDH1, CACYBP, CCR1, CD44, CENPC, CEP104, CEP68, CFAP68, CLEC1B,
CLOCK, CLU, CORIN, COX7C, CPA2, CRISP3, CRK, CRY2, CSHL1, CTSD, CUL4B, CYP1A1, CYP2A7P1, DCUN1D4, DEXI, DSC2, DSP, ELF5, ELK4, EML3, ENSA, FASTKD1, FHL1, GSDME, H2BC8,
HFE, HOXD10, IFT81, IL13RA1, ITGA2B, ITGB2, ITIH4, JMJD7, KERA, KRT31, KRT8P12, LMO4, MIA2, NOS2, NPM1, NTRK2, OLFML2B, PDGFRL, PHGDH, PPP1R15A, PWP1, RENBP, RPL39L, SASH3, TBC1D31,
UBE2L6, ZNF862, ZNF91
